LJP006 HME1 3H-BMS-345541-0.37
Homo sapiens, Enrichr library LINCS L1000 Chem Pert

Set type: genes differentially expressed after treatment with a drug or compound
Resource: https://clue.io/

Up-regulated or higher (37):
- ALDH5A1 (aldehyde dehydrogenase 5 family member A1)
- ARL6IP1 (ARL6 interacting reticulophagy regulator 1)
- ASPN (asporin)
- ATF3 (activating transcription factor 3)
- BHLHE41 (basic helix-loop-helix family member e41)
- CADM1 (cell adhesion molecule 1)
- CD24 (CD24 molecule)
- CLU (clusterin)
- COL10A1 (collagen type X alpha 1 chain)
- CSRP2 (cysteine and glycine rich protein 2)
- DLK1 (delta like non-canonical Notch ligand 1)
- GALNT1 (polypeptide N-acetylgalactosaminyltransferase 1)
- GJA1 (gap junction protein alpha 1)
- GRB10 (growth factor receptor bound protein 10)
- GREM1 (gremlin 1, DAN family BMP antagonist)
- HIPK1 (homeodomain interacting protein kinase 1)
- IGL (immunoglobulin lambda locus)
- IGLL1 (immunoglobulin lambda like polypeptide 1)
- ITM2A (integral membrane protein 2A)
- LTF (lactotransferrin)
- MAOB (monoamine oxidase B)
- MMP9 (matrix metallopeptidase 9)
- MTUS1 (microtubule associated scaffold protein 1)
- NPR3 (natriuretic peptide receptor 3)
- PEG10 (paternally expressed 10)
- PLAGL1 (PLAG1 like zinc finger 1)
- RAB40B (RAB40B, member RAS oncogene family)
- RGCC (regulator of cell cycle)
- SERPINA1 (serpin family A member 1)
- SIRT3 (sirtuin 3)
- SNRK (SNF related kinase)
- SPP1 (secreted phosphoprotein 1)
- TACSTD2 (tumor associated calcium signal transducer 2)
- THY1 (Thy-1 cell surface antigen)
- TM4SF1 (transmembrane 4 L six family member 1)
- TMPRSS3 (transmembrane serine protease 3)
- TSPAN13 (tetraspanin 13)

Down-regulated or lower (40):
- HMGA2 (high mobility group AT-hook 2)
- NMT1 (N-myristoyltransferase 1)
- HBB (hemoglobin subunit beta)
- FEZ1 (fasciculation and elongation protein zeta 1)
- MTSS1 (MTSS I-BAR domain containing 1)
- TIMM9 (translocase of inner mitochondrial membrane 9)
- CXCL1 (C-X-C motif chemokine ligand 1)
- SP100 (SP100 nuclear body protein)
- CAPN2 (calpain 2)
- STK39 (serine/threonine kinase 39)
- TOX3 (TOX high mobility group box family member 3)
- CEMIP (cell migration inducing hyaluronidase 1)
- FHL1 (four and a half LIM domains 1)
- TXNDC9 (thioredoxin domain containing 9)
- ADORA2B (adenosine A2b receptor)
- CFD (complement factor D)
- AQP3 (aquaporin 3 (Gill blood group))
- CASP1 (caspase 1)
- NT5E (5'-nucleotidase ecto)
- PTGIS (prostaglandin I2 synthase)
- EFEMP1 (EGF-like fibulin extracellular matrix protein 1)
- CSNK2A2 (casein kinase 2 alpha 2)
- CDC42EP3 (CDC42 effector protein 3)
- HMGCS2 (3-hydroxy-3-methylglutaryl-CoA synthase 2)
- TFPI2 (tissue factor pathway inhibitor 2)
- S100A9 (S100 calcium binding protein A9)
- CREB1 (cAMP responsive element binding protein 1)
- CRYM (crystallin mu)
- CCL20 (C-C motif chemokine ligand 20)
- LTB (lymphotoxin beta)
- HSPA2 (heat shock protein family A (Hsp70) member 2)
- DSE (dermatan sulfate epimerase)
- CXCL6 (C-X-C motif chemokine ligand 6)
- ASS1 (argininosuccinate synthase 1)
- GAPDH (glyceraldehyde-3-phosphate dehydrogenase)
- EXT1 (exostosin glycosyltransferase 1)
- CXCL12 (C-X-C motif chemokine ligand 12)
- IL1B (interleukin 1 beta)
- C7 (complement C7)
- FABP1 (fatty acid binding protein 1)
